CPC004 A375 6H-fenoterol hydrobromide-10.0
Homo sapiens, Enrichr library LINCS L1000 Chem Pert

Set type: genes differentially expressed after treatment with a drug or compound
Resource: https://clue.io/

Up-regulated or higher (39):
- ABR (ABR activator of RhoGEF and GTPase)
- AGL (amylo-alpha-1,6-glucosidase and 4-alpha-glucanotransferase)
- AMACR (alpha-methylacyl-CoA racemase)
- APPBP2 (amyloid beta precursor protein binding protein 2)
- BCAT2 (branched chain amino acid transaminase 2)
- BTF3P11 (basic transcription factor 3 pseudogene 11)
- CASP6 (caspase 6)
- CCKBR (cholecystokinin B receptor)
- CD27 (CD27 molecule)
- CD33 (CD33 molecule)
- CENPS (centromere protein S)
- COCH (cochlin)
- CORO1A (coronin 1A)
- CTRB2 (chymotrypsinogen B2)
- CTRL (chymotrypsin like)
- DNAH3 (dynein axonemal heavy chain 3)
- DNASE2 (deoxyribonuclease 2, lysosomal)
- EBNA1BP2 (EBNA1 binding protein 2)
- ERG28 (ergosterol biosynthesis 28 homolog)
- FAM131B (family with sequence similarity 131 member B)
- FRZB (frizzled related protein)
- GBE1 (1,4-alpha-glucan branching enzyme 1)
- GHRHR (growth hormone releasing hormone receptor)
- GPC4 (glypican 4)
- GRIN1 (glutamate ionotropic receptor NMDA type subunit 1)
- GRK6 (G protein-coupled receptor kinase 6)
- HADHA (hydroxyacyl-CoA dehydrogenase trifunctional multienzyme complex subunit alpha)
- HTR3A (5-hydroxytryptamine receptor 3A)
- IRS4 (insulin receptor substrate 4)
- KIAA0753 (KIAA0753)
- MYCBP (MYC binding protein)
- POU3F2 (POU class 3 homeobox 2)
- PPP1R17 (protein phosphatase 1 regulatory subunit 17)
- PRAF2 (PRA1 domain family member 2)
- PYY (peptide YY)
- RETREG2 (reticulophagy regulator family member 2)
- SNHG20 (small nucleolar RNA host gene 20)
- TNFRSF4 (TNF receptor superfamily member 4)
- VIPAS39 (VPS33B interacting protein, apical-basolateral polarity regulator, spe-39 homolog)

Down-regulated or lower (53):
DNAH9, MMP1, ZNRF4, ZP2, ZNF84, POLR1HASP, TOP2A, ABL1, C6orf62, ADRB3, AOX1, KIF15, RPA1, ZZEF1, ZNHIT3, HSPA1A, FKBP14, ASPN, EPHA2, DNAI2, GPX3, TCF12, ENO1, ATG9A, WNT7A,
COL4A1, RREB1, REEP4, ZSCAN12, ZNF93, LYRM1, IL21R, NPEPL1, ASF1A, ZPBP, ABCA5, PMS2P3, ALOX5AP, ZNF839, PKLR, WSB2, SOX11, ZNHIT1, CACNB1, ZRSR2, CTSE, C11orf71, ZSCAN16, ZYX, CCL5,
FOS, ASAP3, HTR5A
